Silenced gene: SLC2A6
Species: Homo sapiens
Database: CM4AI KOLF21J CRISPRi Gene Perturbation Atlas, Harmonizome

Up-regulated genes (265):
A1CF, ABCA10, ABCG5, ACSF2, ADRA2A, ADRM1, AGBL4, AKAP14, AKNAD1, ALB, ALOX15B, AMH, ANK3, ANKRD55, ANXA1, ANXA2R, AQP4, ARHGEF15, ARHGEF39, ASB9, ATP5ME, BCL2L15, BEND4, BLK, BTBD19,
BTLA, C2CD4A, C2orf78, CA7, CABP7, CAPS, CARD11, CATSPER3, CBLB, CBY3, CC2D1B, CCDC32, CCL25, CCN5, CD22, CD4, CD40, CD6, CD8A, CD96, CDH26, CETN2, CFAP74, CHIT1, CHMP4B,
CHRFAM7A, CLCN1, CLEC1A, CNR2, CNTF, COL19A1, COL7A1, CRK, CSF1R, CSF2RB, CTAGE9, CTF1, CTXND1, CTXND2, CXCL2, CYP3A4, DAPL1, DARS2, DDX19B, DHH, DNTTIP2, DUOX2, DUSP8, DYNC1H1, DYNLRB2,
EBI3, ENTHD1, ERFE, F2RL1, F2RL3, FABP2, FAM229A, FBXO40, FCN3, FLI1, FLYWCH1, FNDC3B, FNDC8, G6PC3, GALNT5, GBA3, GCM1, GDF6, GGA2, GH2, GIP, GNA14, GOLGA8N, GPAT2, GPER1,
GREM1, GREP1, H2BC3, H2BW1, HAS1, HEPHL1, HHIPL2, HMX1, HOGA1, HTR1E, HTR3B, HYDIN, IAH1, IFT70B, IGFBP3, IGFL3, IKZF3, IL5, INHBC, IRX4, ISLR2, ITGA8, KCNA7, KCNJ9, KIAA2012,
KIN, KL, KLF2, KLHL31, KLHL33, LCT, LIF, LILRB3, LIX1, LMO1, LMX1B, LRRC36, LRSAM1, LYNX1, LZTS3, MAML1, MAPK7, MBLAC1, MC1R, MDM2, MEP1B, METAP2, MICB, MNX1, MOB4,
MOG, MROH9, MRS2, MYOT, NAAA, NABP1, NEDD1, NPBWR1, NRGN, NXPE1, ODAPH, ONECUT3, OPN1SW, OPTC, OR52N2, OR52N4, OR56A4, OR8D4, OXGR1, P4HA3, PASD1, PATE2, PCDHA11, PCDHGB2, PDIA6,
PDK4, PDLIM2, PDYN, PEX12, PFN4, PGA4, PGF, PHF23, PLEKHA5, PLGLB2, PON3, POU3F3, PPDPFL, PPP1R16B, PPP1R27, PRAM1, PRDM7, PRG2, PRPH, PRR22, PTGDR2, PXT1, RAB5C, RALA, RASGRF1,
RBBP8NL, RDH8, RHOJ, RLBP1, RNFT1, RPEL1, RYBP, SAMD11, SCRT2, SDR16C5, SDS, SERTM1, SHBG, SHC2, SIK1, SLC1A2, SLC22A24, SLC22A6, SLC22A9, SLC26A1, SLC26A4, SLC26A7, SLC26A9, SLC2A2, SLC30A8,
SMIM38, SMYD1, SNAI2, SP6, SPACA9, SPHK1, SPINT4, SPOCK2, SRD5A2, SYNM, SYNPO2L, TACSTD2, TBXT, TEFM, TEKT2, TFAP2A, TGM2, TGM6, TMEM160, TMEM88, TMOD4, TNFAIP8, TNMD, TRIM33, TTLL9,
TUBB8, UBE2L5, UCP3, UQCC5, UTS2R, VCX, VSTM2A, VSX2, VWC2L, WDFY4, YIPF7, ZNF287, ZNF561, ZNF679, ZNHIT2
